PAX3_Knock-in_GDS3331_598_mouse_Palatal shelves (E14.5 embryos - palate)
Mus musculus (genes given as human orthologs), Harmonizome dataset GEO Signatures of Differentially Expressed Genes for Gene Perturbations

Study: GDS3331
Link: http://www.ncbi.nlm.nih.gov/geo/query/acc.cgi?acc=GDS3331
Set type: gene perturbation
Association: gene-gene associations by differential expression of gene A following perturbation of gene B
Measurement: gene expression by microarray

Increased expression (250):
ABCB11, ABRA, ADAM18, AKAP8L, ALDH8A1, ANGPTL3, ANKS1A, ANXA6, APRT, ARFGAP2, ARHGAP12, ASAP3, ASGR1, ASRGL1, AVEN, B4GALT4, BRINP2, BTBD2, CA14, CACNA1E, CACNA1F, CALCR, CAMP, CARNS1, CCER1,
CCL11, CD274, CD8B, CEACAM20, CERKL, CHM, CHMP2A, CHRNB1, CIB4, CIBAR1, CLCA2, CLDN19, CLTRN, CNGA2, COMMD2, CPA5, CPNE9, CRLF3, CRTAM, CRYZL1, CSF1, CTSW, CXCL10, CXCR6, CYP4X1,
DDX20, DDX3Y, DIO1, DPT, DPYSL5, DTX4, DYNC1H1, DYRK1B, EBAG9, EFCAB3, EPB41L4B, ERH, ESYT1, F13B, FAM13B, FAM199X, FAM222A, FBP1, FBP2, FEM1B, FKBP2, FXYD7, GABRA5, GALNTL6, GARIN4,
GBX2, GCH1, GFI1B, GIGYF1, GJA4, GJD4, GLB1L3, GLIPR1L1, GMPS, GNPDA2, GPR35, GRM2, GRN, GUCY1A2, H2BW2, HCRTR1, HK1, HLA-E, HPGDS, HSD3B2, HYAL2, ICAM5, IER3IP1, IGF2BP3, IGFBP5,
IGFBP7, IGSF10, IGSF3, IL6, IQCF1, IRX6, KCNF1, KCNJ12, KCNK16, KHK, KLHDC7A, LHCGR, LPO, LRG1, LRRC27, LRRC69, MAGT1, MAP6D1, MCFD2, MEIOB, METAP1, MFSD8, MIER2, MKLN1, MLKL,
MMEL1, MOG, MRGPRX3, MRPL55, MRPS17, MSH4, MSRA, MTHFD2L, MTNR1A, MYO10, NFASC, NKX3-1, NPR3, NRL, NUAK2, OC90, OIT3, OLIG2, OOSP2, OR10A4, OSBPL6, PAH, PCGF6, PCID2, PDIA3,
PDIK1L, PDLIM2, PDPR, PDZD2, PHF5A, PHOX2B, PIRT, PIWIL2, PKHD1, PKHD1L1, PKIB, PLXNB1, PNLIPRP2, POFUT1, POGLUT2, POMT2, POPDC3, POU1F1, POU4F2, PRAMEF12, PRG2, PRKCQ, PRPS1L1, PRSS42P, PRSS54,
RCC2, RFC1, RGS1, RHAG, RP1L1, RPL12, RPL3, RPS17, RSKR, RXYLT1, SARS2, SAT2, SAXO1, SCGB1A1, SCP2, SEC14L4, SENP5, SEPTIN12, SIRPB1, SLC14A2, SLC17A1, SLC22A2, SLC24A1, SLC25A18, SLC2A9,
SLC30A8, SLC9A4, SLMAP, SMDT1, SNAPC3, SNPH, SOX8, SP8, SPATA25, SRA1, SRD5A2, STBD1, STMN4, SUN3, SYNGR4, TBC1D32, TCP11L2, TECTB, TLR1, TM2D2, TM9SF3, TMEM102, TMEM116, TMEM165, TMEM186,
TMEM25, TMEM74, TMPRSS11E, TPH2, TRAPPC2L, TRIB3, TRIM6-TRIM34, TSTD2, TTC36, TXK, TYSND1, UBQLN3, UMOD, USP9Y, UTS2, VEPH1, VIP, XTBD1, YWHAB, ZBTB32, ZBTB44, ZDHHC23, ZFAND3, ZFP82, ZNRF1

Decreased expression (209):
PPA1, ZC3H11A, CTLA4, NLRP5, STT3B, EDEM3, IQCH, NELFA, SPZ1, PLA2G4F, COMMD4, CDH26, HDC, CREB3L3, GPR174, VAPA, BCL2L2, RNF122, SKP2, PPP1R37, GOLM2, GNB1L, RPS25, ACADSB, ITIH2,
MIPEP, GEN1, IL13RA2, USP31, HEMGN, PRPH2, CCDC73, PRX, RPL19, CCT7, TEX12, GLS2, SETD2, SLC71A2, VSIG4, PHC1, STK33, LYRM2, XPA, KLHL9, MYBL2, LRRC4B, TAB2, PRMT8, KRTAP15-1,
SYNDIG1L, SCYL1, ASB16, CDHR3, VIM, SON, FOXB1, CD163, DMD, SYCE2, UBE4A, TBC1D23, TMEM87A, ZNF689, PIK3C2G, STON1, TMPRSS11F, CNN3, ACRV1, GTF3C2, DNAJC7, RGS13, CDH23, PROX2, ADAM32,
CHAD, OTOP3, GFI1, HOXD11, SREBF2, PDCL, GNAI1, MBNL3, COX17, HESX1, NDUFA12, NUP160, PTGDS, OLFML1, ZBBX, ANXA9, NR1I3, KCNC2, PSMG1, TACC1, ATG16L1, GK5, ENTPD8, MRPL1, ATL2,
IL17RA, POLD1, HAX1, OSBPL1A, GOT1, TAX1BP1, SLC51B, TEFM, KCNA7, TPBG, PGRMC1, SLC30A7, PURA, TNR, OTOA, DNAH6, MAP3K21, NODAL, CLHC1, MRO, AQP2, AQP5, LAMTOR4, RAB5B, GTF2A1L,
CABS1, SH2D6, CDC42BPG, SLC15A1, GCNT2, SLC10A2, TARDBP, CDKAL1, TMA7, RNF111, NKX2-8, VTCN1, GAPDH, TRIM54, TXNL4B, PLA2G5, YPEL5, DACT1, CAP1, BPIFC, PRR9, NPY2R, CPN2, PTPRN, BAZ1A,
DUS3L, APOBEC4, ITPRIPL1, MYO7B, SDHB, GALNT9, TOP1, TMEM207, TRARG1, HNRNPH1, SLC4A5, TSPAN18, RANBP1, LMO1, CD244, TSPAN11, KDM4D, PRKACA, PNMA1, PRMT3, TMEM252, BZW1, XRN1, RBM15B, CCIN,
BSND, RAB12, PCGF1, HSF2, CHD1, LTV1, ZFPM1, CPVL, H1-8, SHMT2, DDX31, MMP7, SERPIND1, CNIH3, PAFAH1B3, CATSPERH, CPNE3, KYAT3, CDH16, TJAP1, SLC6A5, CDX4, AGO3, SLC38A1, DOC2A,
SORBS1, NR6A1, KLK4, MAFK, SEC14L2, KIAA0232, DNLZ, ODAD4, SESTD1
